6hr omeprazole
Rattus norvegicus, Enrichr library TG GATES 2020

Set type: genes differentially expressed in rat or human cells and tissues after a compound
Resource: https://toxico.nibiohn.go.jp/english/

Genes (647):
2610008E11Rikl Abcb1a Abcc2 Abcc3 Abcc4 Abhd4 Abtb3 Acat2 Acbd4 Ackr3 Acly Aco2 Acot3 Acot4 Acsl3 Adam11 Adamts7 Adcy6 Adipor2 Adpgk Adra1b Afg2a Afg2b Afg3l2 Agxt2
Aimp1 Aimp2 Akap5 Akap8l Akr7a3 Alas1 Aldh1a1 Aldh1a7 Aldoa ALDR5 Alkbh1 Als2cl AMD2 Amigo2 Angptl4 Ankrd33b Anks4b Apex1 Apol9a Aqp11 Aqp8 Por Arhgap26 Arhgap32 Arhgef19
Arhgef3 Arhgef40 Armc9 Arpp19 Arsb Asf1a Asns Atad3a Atf4 Atp2b2 Atp5if1 Avpr1a B3gnt2 B4galt6 Bag3 Bbs5 Bcar3 Bcat2 Bche Bhlhe40 Bmf Bop1 Brix1 Bysl Bzw2
C1h19orf48 C1rl C5h1orf210 C5l1 Ca14 Ca2 Carhsp1 Cars1 Cav2 Ccdc86 Ccnd1 Cd1d1 Cd47 Cdc73 Cdca7 Cdca8 Cdip1 Cdkn2aip Ceacam1 Cebpz Cep104 Cep76 Cers6 Ces1c CGCT
Cgn Cgrrf1 Chac1 Chek1 Chic1 Chka Chpf2 Ciapin1 Cilk1 Cinp Clip2 Clock Cobl Coq10a Crebrf Creg1 Cryl1 Cryz Csk Cstf3 Ctdspl Ctps1 Ctr9 Ctsl Ctu2
Cxcl11 Cxcl12 Cxcl13 Cyfip2 Cyp1a1 Cyp1a2 Cyp26a1 Cyp4f6 Cyp51 Cyp7a1 Daam1 Dbp Dcph1 Dcun1d5 Ddit3 Ddit4 Ddx18 Ddx21 Ddx27 Ddx28 Ddx31 Ddx52 Dglucy Dhx30 Dimt1
Dkc1 Dnaaf9 Dnajc12 Dnajc2 Dot1l Dus4l E2f5 Eaf1 Eef1akmt2 Eef1e1 Eif1a Eif2b3 Eif2s1 EIF3J1 Elapor1 Elmod3 Emc6 Enc1 Entpd5 Epb41 Ephx1 Ero1a Esf1 Exosc1 Exosc7
Fahd1 Fam107b Fam174c Fam220a Fam89a Fam98a Fasn Fbxo30 Fbxo5 Fdft1 Fdps Fgf21 Fgfr1op2 Fitm2 Fmo1 Fmo4 Fn3k Foxn3 Frk Ftsj3 Gabarapl1 Gadd45a Gadd45b Gar1 Gars1
Gart Gas5 Gch1 Gclc Gclm Gdf15 Gemin4 Gemin5 Gemin6 Gimap4 Gin1 Glrx2 GM50478 GM7935 Gmps Gnl2 Gnl3 Golm1 Gpat4 Gpatch4 Gpn2 Gpr155 Gpt2 Grhl1 Gsr
Gsta3 Gtf2h1 Gtpbp4 Gulo Gzma Hbs1l Hdhd3 Heatr1 Helz2 Hes6 Hmgcr Hmgcs1 Hmox1 Homer1 Hsd17b7 Hspb8 Hsph1 Htatip2 Hycc2 Iars1 Iars2 Id4 Idi1 Ier3 Ifitm3
Igf2bp3 Igfals Igtp Il1r1 Il33 Imp3 Impact Inhba Insig1 Insig2 Ipo5 Ipo7 Irf6 Irs1 Irs3 Irx1 Itgb5 Josd1 Jun Kat14 Katnbl1 Kctd2 Kctd5 Kctd6 Keap1
Khnyn Kiaa1191 Kif26b Klhl21 Klrg1 Kpna4 Krr1 Kti12 Kxd1 L3mbtl2 Lgals8 Lgsn Lmnb1 LOC100361067 LOC100911534 LOC100912031 LOC100912151 LOC102547700 LOC102552343 LOC102554026 LOC102555400 LOC501038 Lpin2 Lpp Lrp3
Lrp5 Ltv1 Mab21l3 Macir Maf1 Maff Mafg Mafk Mak16 Map2k6 Mars1 Mat2a Mcrip2 Mdm2 Mdn1 Me1 Med7 Mettl16 Mid1ip1 Mios Mknk2 Mlec Mospd2 Mphosph10 Mrm3
Mrpl47 Mrps2 Msmo1 Mtap Mtmr7 Mtus1 Mvk Mybbp1a Mybl1 Myc Myo18a Naa15 Nars1 Ncdn Nceh1 Ndst1 Ndufaf4 Cdk8 Nedd9 Nek6 Nfe2 Nfe2l2 Nfib Nif3l1 Nifk
Nip7 Nkiras1 Nle1 Nmd3 Nob1 Noc2l Nol8 Nolc1 Nop14 Nop16 Nop2 Nop56 Nop58 Nopchap1 Slc66a1 Nploc4 Nqo1 Nr1i3 Nrep Nrg1 Nsdhl Nufip1 Nup153 Nup93 Onecut2
Osgin1 Otud4 Otud6b Pacsin2 Pak1ip1 Palm2akap2 Paqr7 Parp16 Parp9 Pbx2 Pcp4l1 Pdp2 Pelo Pes1 Pgam5 Phf14 Phldb2 Pinx1 Pip4p2 Pisd Pla2g12a Pls1 Plxna2 Pmepa1 Pno1
Polb Polr1a Polr1b Polr1e Polr1f Polr3d Polr3e Polr3g Popdc2 Poteml2 Ppan Ppat Ppcs Ppfibp2 Ppil3 Ppp2r2b Pprc1 Prkag2 Prmt2ip Prmt5 Prmt7 Prxl2c Psat1 Psma7 Psmd12
Psmd14 Psmd5 Psmg2 Pspc1 Psph Ptgis Ptgr1 Ptpn21 Ptprk Ptrh2 Pus1 Pus3 Pvr Pxdc1 Qsox2 Qtgal R3hdm2 Rab40b Rad17 Raf1 Rapgef4 Rarb Rassf6 Rcc2 Rdx
Reps2 Rfx7 Riok2 Riok3 Riox1 Rmp24 Rnf113a2 Rnf126 Rnf138 Rnmt Rpf2 Rpp38 Rps24 Rrp1 Rrp12 Rrp15 Rrp1b Rrp8 Rrs1 Rtn4rl1 Ruvbl2 S1pr1 Sacs Sars1 Sash1
Scaf11 Scnn1a Sdad1 Sec22b Selenbp1 Senp2 Sephs2 Sesn1 Setd4 Sfpq Sgf29 Sh2d4a Sh3yl1 Shank2 Shq1 Slc13a4 Slc16a10 Slc16a6 Slc17a3 Slc19a2 Slc1a2 Slc1a4 Slc20a1 Slc25a37 Slc29a1
Slc2a9 Slc30a7 Slc34a2 Slc35e3 Slc38a2 Slc3a2 Slc48a1 Slc5a3 Slc6a9 Slc7a1 Slc7a11 Slco1a6 Smad5 Smad7 Smarca5 Smim1 Smlr1 Smn1 Snap29 Snx10 Sqstm1 Srfbp1 Srxn1 Stac3 Stard5
Stbd1 Steap3 Stim2 Stk4 Stk40 Dst Tacc2 Taf1d Taf4b Tal1 Tbc1d15 Tbc1d31 Tbcel Tbl1xr1 Tbl3 Tbx3 Tdrp Tef Tefm Tfap4 Tfe3 Tfrc Tgm1 Thg1l Thnsl1
Thrsp Timcc Timm8a1 Timm9 Tinf2 Tm2d3 Tma16 Tmcc1 Tmcc3 Tmem163 Tmem62 Tmt1b Tnfrsf12a Tnfrsf1a Tnrc6a Tom1l2 Tomm20 Tomm5 Topbp1 Tp53rkb Tppp Trib3 Trim27 Trim32 Trim37
Trim47 Trmt1 Trmt6 Trmt61a Trub1 Tsc22d1 Tsen2 Tsku Tsr1 Tuba4a Tubb2a Tut1 Tut4 Txlng Txnrd1 U2surp Uba7 Ube2f Ube2n Ube2o Ube4b Ugdh Uggt1 Ugt2b1 Unc5cl
Unkl Usp10 Usp14 Usp36 Utp14a Utp15 Utp25 Utp3 Utp4 Utp6 Vav2 Vcpip1 Veph1 Vps37a Wdr12 Wdr3 Wdr43 Wdr70 Wdr74 Wdr75 Wwc3 Xpnpep2 Xpo4 Xpot Xtbd1
Yars1 Ypel5 Ythdf2 Zbtb5 Zcchc10 Zdhhc2 Zdhhc7 Zfand2a Zfand5 Zfp212 Zfp385b Zfp395 Zfp568 Zfp612 Zfp639 Zfp655 Zfp703 Zfp770 Zfyve21 ZMIZ1OS1 Znrd2 Zrsr2-ps1
